Gene list: CPC001 HCC515 24H-jak3 inhibitor ii-10.0
Species: Homo sapiens
Database: Enrichr library LINCS L1000 Chem Pert
Set type: genes differentially expressed after treatment with a drug or compound
Resource: https://clue.io/

Up-regulated or higher (106):
- ALOX5AP (arachidonate 5-lipoxygenase activating protein)
- BEGAIN (brain enriched guanylate kinase associated)
- FRY (FRY microtubule binding protein)
- ANKRD12 (ankyrin repeat domain 12)
- C5 (complement C5)
- NPHP4 (nephrocystin 4)
- MFNG (MFNG O-fucosylpeptide 3-beta-N-acetylglucosaminyltransferase)
- AOX1 (aldehyde oxidase 1)
- FERMT2 (FERM domain containing kindlin 2)
- INF2 (inverted formin 2)
- PLA2G2E (phospholipase A2 group IIE)
- CDHR1 (cadherin related family member 1)
- MYL9 (myosin light chain 9)
- CALD1 (caldesmon 1)
- IL16 (interleukin 16)
- KCNS3 (potassium voltage-gated channel modifier subfamily S member 3)
- FBXO24 (F-box protein 24)
- FRS2 (fibroblast growth factor receptor substrate 2)
- ING1 (inhibitor of growth family member 1)
- CCDC144A (coiled-coil domain containing 144A)
- GRID2 (glutamate ionotropic receptor delta type subunit 2)
- CCL25 (C-C motif chemokine ligand 25)
- CTRB2 (chymotrypsinogen B2)
- ALDH7A1 (aldehyde dehydrogenase 7 family member A1)
- MAPKBP1 (mitogen-activated protein kinase binding protein 1)
- CBLL1 (Cbl proto-oncogene like 1)
- GNAT1 (G protein subunit alpha transducin 1)
- WSB1 (WD repeat and SOCS box containing 1)
- GJD2 (gap junction protein delta 2)
- GNL3L (G protein nucleolar 3 like)
- KAT7 (lysine acetyltransferase 7)
- CDH3 (cadherin 3)
- TRIM13 (tripartite motif containing 13)
- CASKIN2 (CASK interacting protein 2)
- EPOR (erythropoietin receptor)
- ETF1 (eukaryotic translation termination factor 1)
- JUN (Jun proto-oncogene, AP-1 transcription factor subunit)
- DDB1 (damage specific DNA binding protein 1)
- OTOF (otoferlin)
- PLPBP (pyridoxal phosphate binding protein)
- ABI3BP (ABI family member 3 binding protein)
- ZNHIT2 (zinc finger HIT-type containing 2)
- GNG5 (G protein subunit gamma 5)
- ENDOU (endonuclease, poly(U) specific)
- HLA-DRA (major histocompatibility complex, class II, DR alpha)
- MNAT1 (MNAT1 component of CDK activating kinase)
- TM4SF1 (transmembrane 4 L six family member 1)
- RTN3 (reticulon 3)
- ETV2 (ETS variant transcription factor 2)
- ENTREP3 (endosomal transmembrane epsin interactor 3)
- PAPOLA (poly(A) polymerase alpha)
- EI24 (EI24 autophagy associated transmembrane protein)
- FOXM1 (forkhead box M1)
- APOE (apolipoprotein E)
- ELL (elongation factor for RNA polymerase II)
- COL4A3 (collagen type IV alpha 3 chain)
- CASP6 (caspase 6)
- HAVCR1 (hepatitis A virus cellular receptor 1)
- DCAF10 (DDB1 and CUL4 associated factor 10)
- COPS8 (COP9 signalosome subunit 8)
- TBC1D1 (TBC1 domain family member 1)
- ANXA2P2 (annexin A2 pseudogene 2)
- KHDRBS3 (KH RNA binding domain containing, signal transduction associated 3)
- IFT81 (intraflagellar transport 81)
- APOBEC3A (apolipoprotein B mRNA editing enzyme catalytic subunit 3A)
- MTF2 (metal response element binding transcription factor 2)
- DTL (denticleless E3 ubiquitin protein ligase adapter)
- P2RY13 (purinergic receptor P2Y13)
- ABI2 (abl interactor 2)
- CYP1A2 (cytochrome P450 family 1 subfamily A member 2)
- ADCY9 (adenylate cyclase 9)
- EIF3G (eukaryotic translation initiation factor 3 subunit G)
- SYNGR3 (synaptogyrin 3)
- STXBP2 (syntaxin binding protein 2)
- SLC27A3 (solute carrier family 27 member 3)
- ABCE1 (ATP binding cassette subfamily E member 1)
- GPR85 (G protein-coupled receptor 85)
- NPDC1 (neural proliferation, differentiation and control 1)
- BAZ2A (bromodomain adjacent to zinc finger domain 2A)
- ALDOB (aldolase, fructose-bisphosphate B)
- CCKBR (cholecystokinin B receptor)
- GRIK1 (glutamate ionotropic receptor kainate type subunit 1)
- TCF12 (transcription factor 12)
- NPR2 (natriuretic peptide receptor 2)
- MOG (myelin oligodendrocyte glycoprotein)
- IGF2BP2 (insulin like growth factor 2 mRNA binding protein 2)
- ZNF783 (zinc finger protein 783)
- PTK2B (protein tyrosine kinase 2 beta)
- ADCY2 (adenylate cyclase 2)
- EP300 (EP300 lysine acetyltransferase)
- APEH (acylaminoacyl-peptide hydrolase)
- ANXA2P1 (annexin A2 pseudogene 1)
- RFX1 (regulatory factor X1)
- AKAP13 (A-kinase anchoring protein 13)
- PRY (PTPN13 like Y-linked)
- CAPG (capping actin protein, gelsolin like)
- ATP6V0E1 (ATPase H+ transporting V0 subunit e1)
- OSBPL7 (oxysterol binding protein like 7)
- COPS7B (COP9 signalosome subunit 7B)
- BTF3P11 (basic transcription factor 3 pseudogene 11)
- C2CD5 (C2 calcium dependent domain containing 5)
- ASRGL1 (asparaginase and isoaspartyl peptidase 1)
- KLHL27 (kelch like family member 27)
- KBTBD11 (kelch repeat and BTB domain containing 11)
- CD81 (CD81 molecule)
- ASPN (asporin)

Down-regulated or lower (127):
BAHCC1, H2AC4, B4GALT7, PTGS1, APOA1, TFDP1, NOP14-AS1, HDLBP, HSP90AA1, CUL9, CALU, GP9, DHRS2, EGFR, COL8A1, JMJD6, SLC25A16, EIF5A, CLDN7, ANO10, H2AC8, GAS2, ZNF83, CREBZF, OXA1L,
EVX1, ADRB2, CREBL2, ADCY2, HMGCS1, CALCB, TGFBR2, PTPRC, GIP, FAM149B1, HROB, PLEKHH3, ING4, COL5A1, SH3BP5, PSMC6, COX5B, PVRIG, SACK1E, ZNF862, CEACAM7, DCPS, CREBBP, E2F3, H2AC6,
GMIP, COL11A2, DDX27, CCDC40, COBLL1, CCR2, IL1B, HLA-DMA, CDC16, CD36, GUCY1A2, QTMAN, PXN, ZNF821, APP, DPYD, TRAM2, DEGS1, HLA-DRA, ST3GAL5, PUM2, AURKA, CCDC33, DSCR4, CIZ1,
AP1M2, IGL, CARMIL1, DNAJC4, CST6, HHEX, DCAKD, HDGFL3, NALF2, HDAC6, ANXA5, CLTC, NFX1, ALOX12, CASP1, CIB2, ADGRA2, ATG4B, ARHGAP26, XBP1, DAXX, SGF29, AP4S1, TSPAN6, ATP2A3,
IKBKE, DPAGT1, ARL1, FOLH1, ETV5, HSD17B12, ADAMTS9, ALX3, HADH, GABRR2, TNIP1, F11R, CASP3, EPS8L2, BMP2K, AKAP13, KDELR2, ADGRE3, PSMD4, BACH1, ALOX12B, AMH, HNRNPH2, BRAP, GPX7,
ACOT13, EIF4EBP1
